BRD-K84271229
Homo sapiens, Harmonizome dataset LINCS L1000 CMAP Chemical Perturbation Consensus Signatures

Set type: small molecule perturbation
Association: gene-small molecule associations by differential expression of gene following small molecule perturbation
Measurement: gene expression by L1000 assay

Increased expression (168):
PSMD14, RPA2, UBE2NL, MECR, PIERCE1, LAGE3, UBE2D4, ORC3, MPV17, COQ3, PLP2, PSMB10, CORO1C, RANBP17, HIF1A, SUMO3, NAE1, CDKAL1, TMLHE, MARCHF6, CENPX, CNGB3, VCX2, QSER1, HDAC2,
FBXO40, MAGEA10, CD59, TLX1, HEMK2, C3orf18, HDDC2, NPY6RP, RXYLT1, CHI3L2, MAPKAP1, BBOF1, ABCB7, CIAO1, VRK2, HSBP1, PCID2, CYP2A13, TMEM231, PMP2, SRSF3, GATD3, VBP1, PGD, TCIRG1,
LAIR2, SYNCRIP, CFAP410, TRAPPC2L, AKT1, NQO1, BMPR1B, PSMB1, PHF11, FAM114A1, SMS, EXOSC9, PTP4A1, SIVA1, LTF, IFT56, GPR37L1, UTP18, HLA-DRB6, PPIH, CBFB, DLX6, EIF2B1, DENND2B, BIRC3,
NRAS, SLC39A1, KRT33B, CYREN, NPM3, RENBP, SLC66A1, REV3L, CUTC, ZMYND10, CDKN2C, PDK4, CD1B, C1QA, RNASEH2A, KAZALD1, CTSC, DYNLT1, ITPR2, MICALL2, TPD52L1, NOL12, RANBP1, PRMT3, ERCC8,
JMJD7, P2RX4, EIF4A1, PADI1, PRDM16, HAUS4, DIMT1, EPCIP, STX4, RND2, TRADD, PMF1, TEX13A, LIMS1, VAMP3, ETF1, LAMA1, TECTA, SLCO1C1, ARL3, SCARB2, TRIP13, VIPR2, LRRC23, RAN,
CACNA1F, CIB1, COPS6, TBX10, DEK, ASMTL-AS1, UBE2E1, SNF8, CYRIB, TRAF1, CD86, DNAI7, NBN, CNN3, FLVCR2, MT3, ID1, VAMP8, BIRC5, AKIP1, CLNS1A, HTR5A, APOBEC3B, ELP3, MCM9,
IL17RC, MTG1, MTHFR, PLA2G4A, CDK16, DRC8, SLN, P2RX2, KCNC3, RNF121, MAGEA3, CD83, TRAF3IP2, NRG2, HLA-DMB, PRPF39, MRPL17, CDK3

Decreased expression (158):
RNF44 SLC38A1 KCND3 CRHBP PWWP3A HOOK1 MIA3 PPP1R10 PTK2B MORC2 TTR ST18 HOXD1 NMNAT2 GATA6 SLC35E2B LGR4 ELAC2 TNFSF9 PIPOX MN1 FBXL14 WT1 SEL1L HYOU1
SLC38A2 SPON1 SEMA4A DUSP7 HSD17B6 ALB KIF21B PNOC ZNF24 GLS2 ARID3A PIM2 TOB2 SEC62 RGS14 HOXD3 GAS1 ZBTB7A CBFA2T3 TASL EHD3 IL17RA MKNK2 SLC22A1 MMP28
CALHM2 CRP PRMT2IP HSPH1 EPYC CALB1 KCNAB2 TMSB10 PHGDH APCS FCHO1 MANF PIAS4 GLDC DCTN1 MKKS RPS6KA2 TRIB3 GPRASP3 NRG1 ARID3B REEP4 RERE FRAT2 SYNGR1
CACNA2D3 HAO2 MAML1 FBXW11 PRG4 DEFB1 P2RX1 PHF20 BAG3 CXXC1 ZNF444 MAST3 SOCS2 ZFR2 ORM1 PRDM2 ZBTB18 CYP2C9 CES1 BTF3P11 TXNL4B BIK USP53 CETN3 C2
AFM GRAMD4 NCOA3 SLC28A3 FSCN3 F2RL1 TENM3 MTHFD2 APOH AADAC CSRNP2 HAO1 KCNJ4 DPYSL2 CELSR2 PRKCB SPIN1 FABP1 AKAP17A AMPD2 FAM30A JUP TMEFF1 ATP8A1 GMEB2
F12 ZNF574 NUDT11 DOK5 CD200 ANGEL1 GAD2 PPP1R16B RAI2 CCNA1 AQP9 MFAP5 TMEM35A DRD5 HTR2A C2orf42 SH3GL3 TSPYL2 SHISAL1 ADAM23 FNBP1 PAIP2B STK38L TCP11 ZNF165
CYFIP2 LDB2 UBE3A KDM6B RAPGEF5 ZNF611 LIMK2 KMT5B
